Organism: Homo sapiens
Source: Harmonizome dataset LINCS L1000 CMAP Chemical Perturbation Consensus Signatures
Set type: small molecule perturbation
Association: gene-small molecule associations by differential expression of gene following small molecule perturbation
Measurement: gene expression by L1000 assay

Increased expression (3):
DNM1L, CASP10, IDE

Decreased expression (1):
TUBB6

Set: BRD-K20801982
